# Prestwick-1083

Organism: Homo sapiens
Source: DSigDB
Evidence: expression signature from Connectivity Map microarrays

Down in HL60 cells (3):
- PAFAH1B1 (platelet activating factor acetylhydrolase 1b regulatory subunit 1)
- ATP13A3 (ATPase 13A3)
- SIKE1 (suppressor of IKBKE 1)

Up in HL60 cells (4):
APBB2 RPL37A RPS11 LINC00273
